Organism: Mus musculus (genes given as human orthologs)
Source: Harmonizome dataset GEO Signatures of Differentially Expressed Genes for Gene Perturbations
Set type: gene perturbation
Association: gene-gene associations by differential expression of gene A following perturbation of gene B
Measurement: gene expression by microarray

Increased expression (262):
MRGPRX2, ICAM2, ATP23, LRRTM4, NEURL1, ANXA13, TTC36, FOXG1, NLRP12, CSPP1, SMPD1, VSX2, TRAM1L1, CPA2, GSDMA, GUCA1A, DLK1, HOXC4, ANKRD6, RBM28, ZNF574, SCGB1A1, TPD52L3, CUL4B, DMRTB1,
SLC4A1, PAX7, ORC6, TSLP, TSLIG1, PIF1, EEF1A1, TRIM67, CCL2, ZIC1, ITLN1, PLA2G10, TRIM23, KIAA1143, SPAG7, KEL, USP9X, UST, CYP11B2, HOXD11, AHI1, GNG5, MAB21L3, CHRNA7, BRF1,
TNC, SPINK5, NUDT16L1, NADK, IL3RA, KRTDAP, NDUFB3, KLK9, SUPT4H1, ARMC2, OTUD7A, DGKZ, HESX1, DPY19L2, MMP12, LYZL4, OLIG3, PDC, MFAP1, CDX4, OSR2, HS1BP3, DMRT2, DAP3, VKORC1L1,
STEAP4, PTPRN, FCAMR, SPP1, UNC5D, CS, FTCD, SPA17, GPR176, FSHR, CFHR1, BAG1, ERMN, GPR88, HNRNPAB, CNTNAP1, TWIST1, ASTN1, TMEM98, FRMD3, RAB1B, ACAD11, SAMM50, EMC10, RNASE6,
CIDEA, PPP3R2, BYSL, HTR4, ASB11, CITED1, ACTRT1, SLC22A4, TMC5, STRN, PIGK, HAND2, ASPRV1, THPO, CHST14, RPGRIP1, CNN1, NKX2-2, PLIN4, CHCHD4, SERP2, HADHA, SPINK1, NSDHL, SERTAD1,
GLA, PSMD14, SHISA3, IGF2BP3, CELF5, HIGD2A, NOD1, PSMA2, PLA2G4E, HJV, PDXDC1, MYEF2, UPF1, HCFC1, PAX9, DDI1, HOXD8, HOXA9, ZDBF2, CPA6, RPL18A, ACSM5, ARG1, H19, VSIG4,
MAN1A1, HOXD9, RAB7A, ACTA1, RLBP1, MATN3, ERAS, PURA, IGF2, PYY, LCN2, CTNND1, CRIM1, MRPL2, CANT1, HOXB9, CRIP3, LOC389895, PPP1R7, MUC5AC, TSKS, ATP2A2, FILIP1L, KCNMB1, PA2G4,
KCNA5, HOXA13, HOXD1, PCDHB6, ACTB, SHOX2, MAGEB16, CAPS2, TMED7, FGA, SFRP1, SELENOI, SCUBE3, LBX1, PDCD6, HCN1, TEPSIN, SATB2, HCN3, RGS17, TSPAN31, TBX15, LIN28A, SRP72, RIPPLY2,
CUL1, PKP1, SERINC2, NLGN1, PTPRK, TFAP2A, COMMD8, DMP1, PSKH1, MED7, PSMC5, ZNF536, GPAA1, HDAC1, TIMP1, GTF3C5, GLI1, TAC3, DGKK, CA6, ASB17, CDHR1, CHL1, PLCD4, FGL2,
NOBOX, OTX1, ABCA4, NUP50, ADAM7, EFL1, BCL2L15, PHF12, TSPYL2, HOXC10, SPMAP2, MRTO4, WDR1, DLGAP2, AQP3, HOXC9, TMEM40, SPRYD4, NEFL, INTS5, JUN, SLC26A4, MUL1, PAX3, IGFBP1,
HOXA10, DMBT1, CHERP, SALL1, ZBTB44, SELE, HS3ST3B1, INSYN2A, DIO1, NXPH3, GJB1, GATA5

Decreased expression (204):
DDX4, HYAL3, NUF2, FCMR, GRP, SPTLC1, GATM, SPAM1, VSTM2A, GPR22, PNPLA5, GTF3C6, ELP4, SLC9A2, LMAN1L, SEMA3C, MTMR9, VPS37A, TBC1D15, PMP2, PSMB2, SLC5A6, CD207, ZNF775, SENP8,
GHRH, FBXL21P, SPATA31F1, KLB, ZNF317, ABCG5, SLCO1B3, AVPR1A, CATSPERD, KREMEN1, RHPN2, SMDT1, GNPTAB, PRPS1L1, DNASE1L3, FAM168B, GAL, GHITM, KCNN3, FASLG, MPP4, ACACB, MBOAT4, NEK2, ZNF878,
HLA-DOB, ERC2, NCR1, CPLX3, DUSP8, HAAO, CENPN, ADTRP, CYP11B1, BCO2, RTP4, SNAI2, F9, NEUROD6, AUP1, SULT6B1, PTX4, PFN1, PLEKHB2, KLRB1, CSRP2, AQP6, DEDD2, MAPK8IP1, MCL1,
IL18, DOCK4, CLTRN, SRSF4, DRC11, GC, B3GNT8, ZMAT4, HPCAL4, DLEU7, PAX5, TIMD4, TNFRSF13C, CRP, CLNK, NBEAL1, KIFC1, SSB, MPZL2, CENPP, SH3BGRL2, TAF5L, SLC27A3, PPEF2, EARS2,
TSPAN15, ART1, COMMD5, HID1, CENPA, HPCAL1, MYL2, CXCR5, ASCL2, TMOD1, TRIP10, RPS24, STRIP2, FAM114A2, GKN1, OXT, TFCP2L1, NOL3, LIPT1, ORC2, HSH2D, SCRN2, ARMC10, TTBK2, CYB5R1,
SMAD4, TEX12, GIMAP7, CLEC4M, TUBB2A, NAXE, RESP18, SLC71A2, STING1, IL12RB2, DYNC2LI1, E2F3, POLA1, SLC16A13, STAT6, RNF215, HLA-DMB, XAF1, CTRL, SIN3B, MRAP, ERCC4, ZNF585A, CCR8, GABRA3,
MRGBP, MED19, RAB3IL1, CD19, B9D1, CYP1A2, CD200R1L, WNT7B, CLPP, DHX34, ABCA12, MYSM1, HSPA2, GRAMD1B, COPA, DHX33, DNTT, AMACR, TYW5, FCRLA, CLEC2L, SPO11, PSMB6, GATA2, INTS7,
HGFAC, PRRC2A, IL5RA, PIP4K2B, EEF1A2, KLHL14, MAP2K7, EOMES, STX8, TMEM174, CCDC110, XCL1, AZI2, GDF3, DUSP28, ZNF446, DDX19B, PILRB, TUSC3, TAOK2, FBXO6, OTP, MRFAP1, ACSBG2, ANKRD49,
XCR1, HOXB1, CORO1C, CLEC4C

Gene set: Bmi1_Deficiency_GDS4816_323_mouse_Primary lung cells
Study: GDS4816
Link: http://www.ncbi.nlm.nih.gov/geo/query/acc.cgi?acc=GDS4816
